Genes Down-Regulated In HD Grade 2 Markers In Human Frontal Lobe (HG-U133B) GSE3790
Mus musculus, Enrichr library HDSigDB Mouse 2021

Study: GSE3790
Set type: gene signatures collected for Huntington's disease research
Resource: https://www.hdinhd.org/

Genes (10):
Chml, Egr1, Gpcpd1, Grin2a, Lmbr1, Mkks, Ngef, Pde1a, Reps2, Slc16a6
